Gene set: CAG Length-Dependent Genes In iSPNs Of HD Mice Up PMID32681824
Species: Mus musculus
Database: Enrichr library HDSigDB Mouse 2021
Study: PMID:32681824
Set type: gene signatures collected for Huntington's disease research
Resource: https://www.hdinhd.org/

Genes (1278):
Aass Abca1 Abca2 Abcg2 Abhd5 Ablim1 Acly Acsbg1 Acsl3 Acsl4 Acsl6 Acvr2a Adam19 Adamts17 Adamts20 Adamts3 Adamts4 Adamts5 Adamts9 Add3 Adgra1 Adgrf5 Adi1 Afap1 Aff2
Agl Agpat4 Agpat5 Ahi1 Ahr Aida Ak4 Ak7 Akap11 Akap12 Akap7 Akap8 Aldoc Alg11 Alg3 Alms1 Amer1 Ammecr1 Ammecr1l Ankib1 Ankrd34c Ankrd40 Ankrd44 Ankrd45 Ankrd49
Ankrd52 Anln Ap4e1 Apc Apmap Apod Appbp2 Arc Arhgap12 Arhgap21 Arhgap23 Arhgap5 Arhgef10 Arhgef10l Arhgef6 Arid5b Arl2bp Arl4a Arl4c Arl5a Arl5b Armcx4 Armcx5 Arrdc3 Arrdc4
Arx Ascl1 Aspa Atad1 Atad2b Atat1 Atf7 Atg7 Atl3 Atp1a2 Atp6ap1 Atp6v1a Atp7a Atrx Atxn3 Atxn7 Azin1 B4galt6 Bace1 Bach1 Bach2 Bahcc1 Basp1 Baz2b Bcap29
Bcas1 Bche Bcl2l11 Bcl2l2 Bcl6 Bcor Bean1 Bgn Bhlhe40 Bhlhe41 Bicd1 Birc6 Bmi1 Bmp2k Bmpr1a Bpnt2 Bri3bp Brinp3 Brwd3 Bsn Btbd3 Btbd7 Btg1 Btg2 C1galt1
Cadm2 Cadps Calcrl Cald1 Camk2d Camk2n2 Capn2 Capn5 Caprin2 Capza1 Carmil1 Cbfb Cblb Cbx2 Cbx4 Ccar1 Ccdc117 Ccdc50 Ccdc6 Ccdc60 Ccdc71l Ccdc88a Ccnd1 Ccnj Ccp110
Cd200 Cd2ap Cdc37l1 Cdc42ep1 Cdh10 Cdh12 Cdh18 Cdkl2 Cdkl4 Cdr1 Celf4 Celsr3 Cend1 Cep162 Cep170 Cep170b Cep192 Cep295 Cep350 Cep97 Cerk Cers5 Cert1 Cfap65 Cfl2
Cflar Chd1 Chd7 Chd9 Chdh Chic1 Chl1 Chpt1 Chrm2 Chst2 Cirbp Cited2 Clasp2 Cldnd1 Clip1 Clmn Cln3 Clu Clybl Cmpk1 Cnep1r1 Cnot1 Cnot6l Cnp Cnrip1
Cntrl Cobll1 Col4a2 Cpeb1 Cpeb2 Cpeb3 Cpeb4 Cpne3 Cpne4 Cpne6 Cpne8 Cpox Cpsf4 Cpt2 Cracd Creb1 Crebrf Crtc3 Csnk1a1 Cspg4 Csrp1 Cst3 Ctdsp1 Ctdspl Ctif
Ctnnal1 Ctnnd1 Ctns Ctsd Ctsl Ctso Cttnbp2nl Cul4a Cwc27 Cwf19l2 Cxxc4 Daam1 Daam2 Dact3 Dcaf5 Dcp1a Dcp2 Dctn4 Dcun1d3 Dcun1d4 Dcx Ddah1 Ddc Ddx19b Ddx3x
Ddx3y Ddx6 Dennd6a Depdc7 Desi2 Dhrs1 Dicer1 Dip2b Dis3 Disp1 Disp2 Dkk3 Dlat Dlc1 Dleu7 Dlk1 Dmxl1 Dmxl2 Dnaaf5 Dnaja1 Dnajb1 Dnajb14 Dnajc27 Dner Dnm1l
Dnmt3a Dock11 Dock9 Dpm2 Dpp10 Dpyd Dpysl3 Dpysl4 Drc8 Dsp Dstn Dusp22 Dusp5 Dync1h1 Dync2h1 Dynlt3 Dzank1 E2f3 Ebf1 Ece2 Ecpas Edem1 Edem3 Edil3 Eea1
Efr3a Ehd3 Eid1 Eif1ax Eif2ak2 Eif2s2 Eif3a Eif4a2 Eif4e2 Eif4g2 Eif4g3 Eif5a2 Elavl2 Elf1 Elk4 Elovl1 Elovl2 Elovl5 Elovl6 Elovl7 Emilin2 Enah Endod1 Enpp2 Enpp6
Epas1 Epc1 Epm2aip1 Eps15 Ermn Esrrg Etf1 Etfdh Evi2a Exoc5 Exoc6b Eya1 Ezr F3 Faah Fadd Faf1 Fah Faim2 Fam107a Fam161b Fam169a Fam184a Fam199x Fam3c
Fam53c Fam78b Fam91a1 Fat1 Fat3 Faxc Fbn1 Fbxo3 Fbxo30 Fbxo34 Fbxw7 Fcho2 Fech Fem1c Fermt2 Fezf2 Fgd4 Fgd6 Fgf1 Fgf12 Fhl1 Fign Flnb Flot1 Fmn2
Fmnl2 Fnbp1 Fndc10l Fnip1 Folh1 Fos Foxn3 Frs2 Fryl Fundc2 Fus Fxyd1 Fyttd1 G2e3 Gab1 Gab2 Gabra1 Gabrb2 Gabrg1 Gad2 Gal3st1 Gatm Gca Gclm Gcsh
Gda Gdf11 Gdi1 Gdi2 Gfap Gfpt1 Ghr Gid4 Ginm1 Gk5 Glce Gldc Gli2 Glis2 Glra2 Gls Gltp Glul Gmps Gna12 Gna13 Gnai1 Gnai2 Gnas Gnb4
Gng12 Gng2 Gng3 Gng4 Golga7 Golm2 Gpam Gpc6 Gpd2 Gpr37 Gprasp1 Gprasp2 Gprc5b Grb10 Grik4 Grip1 Grpel2 Gse1 Gsn Gspt2 Gstm2 Gtf2a1 Gtpbp4 Gxylt1 H4c6
Hbp1 Hcn1 Hdx Hectd1 Heg1 Hepacam Herc1 Hes5 Hes6 Hexb Hey2 Hic2 Hif3a Hipk2 Hipk3 Hivep1 Hmgb1 Hmgn3 Hnrnph2 Homer2 Hook3 Hsdl2 Hspa12a Hspa13 Hspb6
Htr5a Hus1 Id3 Ide Ids Ier3ip1 Ifngr2 Iglon5 Igsf3 Ildr2 Inafm2 Ino80d Insyn2b Ints6 Ipmk Ipo5 Ireb2 Irf2bp2 Irs2 Isl1 Islr2 Itga1 Itgav Itgb1 Itih5
Itprid2 Itsn2 Jam2 Jazf1 Jmjd1c Kank1 Kansl1 Katnbl1 Kazald1 Kbtbd8 Kcna1 Kcnd1 Kcng1 Kcnj10 Kcnj2 Kcnt2 Kctd6 Kctd9 Kdm6a Kdm6b Kif13a Kif16b Kif1a Kif1b Kif21b
Kif5a Kif5b Kifap3 Kit Klf6 Klf8 Klhdc2 Klhdc8a Klhl24 Klhl4 Klhl42 Klhl9 Kmt2c Kmt2e Kmt5b Kndc1 Knop1 Kras Krcc1 Lama2 Lamp1 Lamp2 Lancl2 Lap3 Laptm4b
Larp1 Larp4b Lats1 Lats2 Lbh Lcor Lcorl Lcp1 Ldha Ldlrad3 Lemd3 Letm1 Lgr4 Lhfpl4 Lims1 Lin28b Lin52 Lipa Lnpep Lnx2 Lonrf1 Lpar1 Lpp Lrig2 Lrpprc
Lrrc17 Lrrc58 Lrrc75b Lrrcc1 Lrrn1 Lrrn3 Lsamp Luc7l2 Lurap1 Ly6e Lyrm9 Lysmd3 Macf1 Magee1 Magt1 Maml1 Maml2 Maoa Maob Map2k4 Map3k2 Map3k9 Mapk8 Mapk8ip2 Mapre1
Marchf6 Marchf7 Marchf8 Marcks Marcksl1 Mars2 Mast1 Mast4 Mat2a Matr3 Mblac2 Mbnl1 Mbp Mbtps2 Mcl1 Mcph1 Mcur1 Mdm4 Me1 Med12 Med13 Med7 Megf11 Megf9 Mettl27
Mettl8 Mex3a Mfap3 Mfap3l Mfn1 Mga Mib1 Micu3 Mideas Mier3 Mims1 Mindy2 Mindy3 Mlip Mlxip Mn1 Mnt Mob1b Mobp Mocs2 Mog Mosmo Mpdz Mpp7 Mpzl1
Mri1 Mrpl39 Msi2 Msrb3 mt-Co1 mt-Cytb mt-Nd1 mt-Nd2 mt-Nd4 mt-Nd5 Mta3 Mtcl2 Mtf2 Mtmr2 Mtmr6 Mtor Mtss1 Mtss2 Mycbp2 Mydgf Myl6b Myo1c Myo1d Myo1e Myo6
Myo9a Myorg Myrf N4bp2 Nab1 Nabp1 Nacc2 Nap1l3 Napb Natd1 Nav3 Nbeal1 Ncaph Nckap5 Ncor1 Ncor2 Ndrg2 Ndrg3 Ndst3 Nectin1 Nefl Nek7 Nemf Net1 Nexmif
Nf1 Nfatc3 Nfia Nfib Nfix Nfya Nhs Nhsl1 Nipbl Nkain1 Nkain2 Nkrf Nktr Nkx2-2 Nlk Nmd3 Nol3 Nol4l Nop14 Nova1 Npat Npm1 Npr2 Nr4a1 Nr6a1
Nras Nrbp2 Nrxn1 Nsun3 Ntn3 Nudt12 Nudt19 Nudt4 Nufip2 Nup98 Nyap2 Obi1 Olfm2 Olig1 Omg Onecut1 Onecut2 Opalin Osbpl3 Otud4 Otud7b P2rx7 Pabpc1 Pabpc4l Pacs2
Padi2 Pafah1b1 Pag1 Pak1 Pak3 Pank3 Panx2 Parp16 Parva Pbrm1 Pcbd1 Pcdh10 Pcdh11x Pcdh19 Pcdh20 Pcdh9 Pclo Pcm1 Pcsk1n Pcyt1b Pdcd5 Pde1a Pde3a Pde4a Pde4d
Pde8a Pdlim5 Pdpn Peak1 Peg3 Pgm2l1 Phactr2 Phactr4 Phf10 Phka1 Phldb1 Phtf2 Phyh Pigm Pik3c2a Pik3r1 Pik3r3 Pim3 Pip4k2a Pip5k1b Pkia Pkn2 Pkp4 Plaa Plaat3
Plagl1 Plagl2 Plcb4 Plcl1 Plcxd2 Pld1 Plekhb1 Plekhh1 Plk4 Pllp Plp1 Plpp3 Plppr2 Pls3 Plscr3 Plxdc2 Plxnb3 Pmp22 Pnma2 Pnpla2 Pnpo Pogk Polr2a Polr3g Pon2
Pou2f1 Pou3f4 Ppard Ppargc1a Ppfia2 Ppm1l Ppp2r3a Ppp6c Prdm11 Prepl Prex2 Prickle2 Prkacb Prkar1a Prkar1b Prkar2a Prkn Prkx Prmt8 Prox1 Prr12 Prr5l Prrg3 Prrx1 Prtg
Prune2 Psat1 Pskh1 Psmb10 Psme1 Psme4 Psmf1 Pspc1 Ptbp1 Ptbp2 Ptbp3 Ptch1 Ptp4a1 Ptpn4 Ptprd Ptprg Ptprz1 Pts Pum2 Pura Purb Pvr Pxn Pygb Pygo1
Qser1 Rab18 Rab21 Rab2a Rab31 Rab6a Rab9b Rad21 Rad54l2 Rai1 Ralgps1 Ralyl Ranbp2 Ranbp6 Rap2c Rapgef4 Raph1 Rasgef1b Rasgrp3 Rassf4 Rbm11 Rbm25 Rbm3 Rbms2 Rc3h1
Rcbtb1 Rdx Reep3 Reep5 Rela Resf1 Rev3l Rexo5 Rfx7 Rgmb Rgs17 Rgs5 Rhou Rif1 Riok2 Rit2 Rlim Rnasel Rnd3 Rnf103 Rnf125 Rnf13 Rnf139 Rnf168 Rnf213
Rnf217 Rnf38 Rnf43 Rnpepl1 Ro60 Rora Rorb Rpl39 Rpl7l1 Rprm Rrm2b Rsad1 Rsrp1 Rsu1 Rtn3 Rufy3 S100a16 S100b S1pr5 Sall1 Samtor Sash1 Sat2 Sav1 Saxo2
Sbf1 Scai Scamp2 Scaper Sccpdh Scg2 Scml2 Scn9a Scnn1a Scrt2 Sdad1 Sdha Sec24a Sec63 Selenop Sema3d Sema4b Sema6a Sema6d Senp1 Septin4 Serp1 Serpini1 Sestd1 Setbp1
Setx Sfmbt2 Sft2d3 Sgcb Sgms2 Sh2b3 Sh3bgrl Sh3d19 Sh3glb1 Shank1 Shoc2 Shroom3 Skp2 Slc10a2 Slc12a2 Slc17a8 Slc1a2 Slc1a3 Slc25a16 Slc25a36 Slc26a2 Slc2a1 Slc31a1 Slc31a2 Slc33a1
Slc35a3 Slc35d1 Slc36a4 Slc38a2 Slc39a12 Slc4a8 Slc5a7 Slc60a1 Slc6a11 Slc72a1 Slc7a1 Slc7a11 Slc7a14 Slco1c1 Slco4c1 Slf2 Slitrk1 Slitrk3 Slitrk4 Slitrk6 Smad5 Smc4 Smc6 Smchd1 Smim24
Smpdl3a Sms Smurf2 Snai2 Snapin Snx10 Snx12 Snx13 Snx30 Soat1 Sobp Socs6 Sod2 Son Sorbs2 Sorbs3 Sord Sos1 Sos2 Sox1 Sox11 Sox6 Sp1 Sparc Sparcl1
Spast Spata18 Sphkap Spock2 Spop Sptan1 Sptbn1 Sptlc2 Src Srcin1 Srebf1 Srrm4 Srsf2 Sspn Sst St18 St8sia1 Stard13 Stard5 Stil Stk17b Stk24 Stk3 Stk35 Stmn2
Stom Stradb Strbp Strip1 Stt3a Stum Stx12 Stx17 Stx7 Stxbp3 Stxbp6 Sulf2 Susd1 Suv39h2 Syde1 Syn1 Syncrip Syne2 Synj1 Synj2bp Syp Syt4 Syt7 Sytl2 Tab2
Tacr1 Taf13 Taf2 Taf9b Taok1 Tatdn1 Tbc1d24 Tbc1d9 Tbca Tbkbp1 Tbpl1 Tceal5 Tcerg1 Tcf12 Tcf4 Tcf7l2 Tcp11l1 Tead1 Tet1 Tet2 Tet3 Tfcp2l1 Tfdp2 Tgoln2 Tgs1
Thap12 Thoc1 Timp2 Timp3 Tiparp Tirap Tjp2 Tlcd3a Tle3 Tlr3 Tmed5 Tmem130 Tmem132b Tmem150a Tmem151b Tmem170b Tmem178b Tmem229a Tmem245 Tmem255a Tmem278 Tmem63a Tmem65 Tmlhe Tmod2
Tmx4 Tnnt2 Tnpo1 Tnr Tnrc18 Tnrc6a Tnrc6b Tnrc6c Tns3 Tob2 Tor1aip2 Tox Tppp3 Tpr Tprn Traf6 Tram2 Trappc1 Trib1 Trim25 Trim36 Trim71 Trmt2b Trpc3 Trpm7
Tsc22d2 Tspan17 Tspan2 Tspan6 Ttll4 Tuba1a Tuba1b Tubb2a Tubb4a Tubb4b Tulp4 Ubap2 Ube2ql1 Ubn2 Ubr4 Ubtd2 Ubxn2a Ubxn4 Ubxn7 Uck2 Uhmk1 Ulk1 Unc5b Usf3 Usp24
Usp32 Usp34 Usp37 Usp40 Usp42 Usp46 Usp49 Usp53 Usp54 Usp6nl Usp9x Uspl1 Uty Vamp3 Vbp1 Vcl Vcpip1 Vegfa Vezf1 Vim Virma Vma21 Vps36 Vps37a Vps54
Vsnl1 Wapl Wasf2 Washc4 Wbp1l Wdr1 Wdr37 Wdr59 Wdr77 Wipf1 Wls Wrn Wscd1 Wt1 Wwtr1 Xiap Xkr4 Yeats2 Yipf6 Ylpm1 Yod1 Ythdf1 Ythdf3 Zbed4 Zbtb20
Zbtb34 Zbtb37 Zbtb41 Zbtb44 Zc3hav1l Zcchc2 Zcchc24 Zcchc3 Zdbf2 Zdhhc20 Zdhhc21 Zdhhc24 Zdhhc7 Zeb2 Zfand2a Zfand5 Zfhx4 Zfp36 Zfp36l1 Zfp36l2 Zfp41 Zfp957 Zfpm2 Zic1 Zic3
Zkscan1 Zmat1 Znrf2
